Organism: Homo sapiens
Source: Harmonizome dataset LINCS L1000 CMAP Chemical Perturbation Consensus Signatures
Set type: small molecule perturbation
Association: gene-small molecule associations by differential expression of gene following small molecule perturbation
Measurement: gene expression by L1000 assay

Increased expression (41):
ENOSF1, GPATCH3, RUVBL1, BTK, ARPC5L, RABGAP1, TARBP1, DOK2, DUSP13B, MACROH2A2, NFATC3, CDKN1B, NGDN, PARP6, SPATA31F2P, LGALS3BP, TSPAN8, ELAPOR1, CACNA1B, EMC9, RCAN3, MTNR1A, NR4A2, KRT35, LPAL2,
ANK1, FBXO11, ZP2, OPRM1, DNAH2, KCNK7, RC3H2, ADCY10, SERPINI2, PALMD, ASS1, FXN, BCL2L2, LSAMP, ADAMTS13, ZBTB33

Decreased expression (48):
- MAP4K4 (mitogen-activated protein kinase kinase kinase kinase 4)
- ADAM30 (ADAM metallopeptidase domain 30)
- PRSS53 (serine protease 53)
- GRM6 (glutamate metabotropic receptor 6)
- GUCA1A (guanylate cyclase activator 1A)
- VPS28 (VPS28 subunit of ESCRT-I)
- GPR45 (G protein-coupled receptor 45)
- ERICH1 (glutamate rich 1)
- EFNA5 (ephrin A5)
- CYP3A5 (cytochrome P450 family 3 subfamily A member 5)
- CD40 (CD40 molecule)
- PAK2 (p21 (RAC1) activated kinase 2)
- ADARB2 (adenosine deaminase RNA specific B2 (inactive))
- HNF4G (hepatocyte nuclear factor 4 gamma)
- NDST3 (N-deacetylase and N-sulfotransferase 3)
- CAST (calpastatin)
- PAK1 (p21 (RAC1) activated kinase 1)
- B4GALT6 (beta-1,4-galactosyltransferase 6)
- MTERF3 (mitochondrial transcription termination factor 3)
- TMPRSS11D (transmembrane serine protease 11D)
- GAL3ST4 (galactose-3-O-sulfotransferase 4)
- GMPS (guanosine monophosphate synthase)
- MCUB (mitochondrial calcium uniporter dominant negative subunit beta)
- ADRA1D (adrenoceptor alpha 1D)
- SPIN2A (spindlin family member 2A)
- IL7 (interleukin 7)
- CDH16 (cadherin 16)
- FAM114A2 (family with sequence similarity 114 member A2)
- DHRS3 (dehydrogenase/reductase 3)
- CAT (catalase)
- SEPHS1 (selenophosphate synthetase 1)
- FEV (FEV transcription factor, ETS family member)
- ECHDC3 (enoyl-CoA hydratase domain containing 3)
- SOD2 (superoxide dismutase 2)
- SEPTIN10 (septin 10)
- ITGA5 (integrin subunit alpha 5)
- NUP43 (nucleoporin 43)
- KCNJ14 (potassium inwardly rectifying channel subfamily J member 14)
- ADGRF1 (adhesion G protein-coupled receptor F1)
- S100A5 (S100 calcium binding protein A5)
- GRAP (GRB2 related adaptor protein)
- ZNF552 (zinc finger protein 552)
- PCDHA3 (protocadherin alpha 3)
- RHCG (Rh family C glycoprotein)
- GTPBP10 (GTP binding protein 10)
- GAST (gastrin)
- SHROOM2 (shroom family member 2)
- EMILIN2 (elastin microfibril interfacer 2)

Gene list: BRD-K29227213
